# Cell-essential genes in PaTu 8988s

Organism: Homo sapiens
Source: BioGRID ORCS
Library: GECKO v2 (CRISPRn, knockout, Cas9)
Format: Pool, negative selection
Genes scored: 17627
Analysis: CERES
Hit criterion: Score.2 (FDR) < 0.05
Study: Aguirre AJ (2016), PMID 27260156

The 33 cell line GeCKOv2 dataset from PMID:27260156 was re-analysed using the CERES method in PMID:29083409 and this CERES dataset was loaded into ORCS. To identify gene hits at an FDR < 0.05, ORCS estimated FDRs for the CERES GeCKOv2 dataset using customized gold-standard positive and negative sets of genes. The custom positive set included genes essential in at least 90% of cell lines in both the CERES Avana dataset (PMID:29083409) and the 10 cell lines included in Bertomeu et al. (PMID:29038160). The custom negative set included genes essential in zero cell lines from one of the two datasets and in <=10% of the other dataset. Genes scoring among the top 1,500 in >10% and at least two cell lines in either of the following three studies were further filtered from the negative set: PMID:27260156, PMID:27760321, PMID:28162770.

Hits (1997):
BUD31, RPS19, POLR2D, POLR3A, LONP1, NOP16, SMU1, MYC, AFG2A, CCNA2, UBE2I, BRF1, ATP6V0C, PRPF19, ISY1, POLR3H, PES1, PCNA, PTPMT1, RPLP0, ALDOA, SFPQ, RPL3, NELFB, IMP4,
RPL38, SNRPD1, CTDP1, KPNB1, CCT4, DTYMK, RPL13A, PSMB4, RPS11, EIF3D, FBL, PSMD12, GAPDH, HNRNPU, RPS5, UBL5, RPL18, PRPF8, DHDDS, VCP, NLE1, DDX41, PSMA6, NUTF2, POLR2C,
PSMA5, DARS1, POLR2E, PRPF38B, WDR82, RPL23, RAN, RPL9, RNPS1, CIAO2B, HEATR1, VPS25, LSM2, DDX21, SNRPF, SPATA31A7, NOP2, AK6, CRCP, RPL32, RMP64, PSMB5, RBM39, PPP4C, SCD,
RSL1D1, LSM11, ECD, AFM, PLK1, POLR3E, RFC5, PMPCA, GEMIN5, RPP38, SNRPC, TCP1, CHEK1, PHB2, SF3B1, RPL11, CCT8, CPSF3, HINFP, GTF3C1, CDC16, DUT, XAB2, ISG20L2, DHX15,
CPSF2, ATP5PB, METTL1, POLR2L, VPS28, SNRPA1, SNRNP25, MRPS21, NDOR1, DNM2, EMC6, RPL34, SPC24, SMC6, IPO13, PSMB3, MARS2, SNAP23, GOLGA8N, SF1, CDC23, NFYC, CDC45, EIF3I, AP2S1,
BIRC5, CTAGE8, ENO1, EIF6, PSMB7, HARS1, DBR1, NPLOC4, TRMT5, RBX1, TMA16, GFER, EIF2B2, RPS28, RPL36, HSPA8, RPS13, CCT2, NFS1, RPS24, TRAPPC1, RPA3, TBC1D3F, TUBGCP4, DDX20,
NUP93, NCBP1, FARSA, RPL4, MED8, YARS1, EIF2S1, TICRR, ANAPC4, NRF1, MAD2L1, LSM7, WDR12, GTPBP4, POLR3K, EFL1, GTF3C4, WDR33, ATP5F1A, DHX8, SART3, RANGAP1, NOP58, HAUS3, POLE2,
RPL37A, SF3B4, RACK1, MTOR, RPL6, GNB1L, TRMT112, RIOK1, EIF4E, POLR1B, RPL24, PSMB1, TUBG1, NAA30, EXOSC10, SOD2, SSU72, TPX2, WDR43, PFDN5, ANAPC2, TUT1, CEBPZ, PRPF38A, TAF1B,
RCC1, LARS2, RUVBL2, CAPZB, LARS1, RFC3, SRSF1, VPS4A, POLR1C, PDRG1, KRAS, SKP1, NOL6, RPS20, PSMA4, RPS16, RNMT, TRAPPC8, KIF23, MRPL57, UBE2M, PFN1, RPL12, PPAN, ARFRP1,
E4F1, NCAPG2, EIF2B5, RPS15A, RUVBL1, AGAP5, MSTO1, SMC2, IARS2, ARIH1, PKMYT1, LSM8, RBBP6, BRAT1, EIF3B, RTCB, SF3B5, ASH2L, GBGT1, RPA1, AGAP6, POLR1H, SNAPC2, GMPPB, PSMD1,
NEDD8, ZFP82, TBL3, USPL1, ECT2, SRSF3, NAA25, UFD1, POLR3B, PAK1IP1, HSCB, RPL30, CMPK1, CLEC18C, PSMD8, IARS1, MED30, ATP6V1B2, POLR1E, URB1, EIF2B4, COPA, PABPC1, EXOSC5, RANBP1,
MFAP1, RFC4, SBNO1, HAUS1, WDR83, INTS13, SRP54, SYMPK, GUK1, CHMP2A, RBM14, COPE, SUDS3, OSGEP, BARD1, PHB1, NSMCE3, RPL13, POLD3, CENPM, WDR3, TUBB, NUP85, PFDN6, KNL1,
NSF, DCTN5, TOMM22, NOP56, RRP9, NVL, AASDHPPT, PABPN1, RPL8, PSMC4, PRIM1, MCM3AP, PGAM1, DDX49, ERH, ACTR6, PPP1R10, CDC20, RPA2, ARL2, RBBP4, MRPL39, TNPO3, RPL7, ARMC7,
PSMD4, TNFRSF13C, EXOC7, RPF2, AHCY, TBP, NCAPG, SNU13, SRP9, GINS1, ELMO2, CTU1, ERCC3, PPP1R12A, AURKA, WDR74, SNRNP70, PCID2, IMP3, ABT1, ELP6, RAD51, BUB1B, HYOU1, RPS18,
NAPG, RPL26, TPI1, CARS2, SEC61A1, RPS27, WDR55, MRPL18, VARS1, CHMP6, TSR1, COPS4, DHX33, RSL24D1, RRM2, NOM1, SNRPG, SRSF2, PSMD14, COA7, VMA12, ELOB, NIFK, RPL19, SPC25,
ALG2, EXOSC2, POLR1F, ROMO1, NMD3, PSMA3, MED21, XRCC6, INTS8, RBM25, BCAS2, TP53RK, PSMB2, GTF2A2, HNRNPL, SCAP, DONSON, NELFCD, MCM7, COPB2, GOSR2, PSMC5, PRMT1, U2AF1, CENPL,
RPS10, TSEN54, ST20-MTHFS, NIP7, RMP24, CDC7, UPF1, SRSF7, DDX17, PA2G4, NSMCE1, POLR2I, MAK16, POLR2K, NUP54, PRELID3B, COASY, MRPL53, MRPS24, ACO2, TXNL4A, CEP97, SNUPN, SPNS1, PRPF4,
RPL37, ANAPC5, BMS1, YARS2, PSMG4, RTF1, KIF18A, CMTR1, ZBTB17, MAX, PCF11, GPN3, SAP30BP, PGS1, RAD9A, U2AF2, SOD1, SYS1, PDCD11, RAE1, THOC3, FNTB, PELO, SMNDC1, NOL8,
NOP10, NAE1, PPP2CA, POLD2, SKA1, NUCLEOLIN, THAP1, SPDL1, EXOSC8, ATP5ME, GLE1, DCAF13, ATP2A2, GINS4, HSPE1-MOB4, RPS21, WDR70, RRP15, CENPW, CHAF1B, PSMD3, DMAP1, RPL28, PPP1CB, EIF4A3,
NAA20, UQCRC1, GTF2B, PHAX, DIMT1, PHF12, CDIPT, DPH6, SUPV3L1, MCM2, RABGGTB, HNRNPC, CSTF1, MIS12, SMC5, OGDH, METTL14, GAR1, GGPS1, MRPL40, DDX46, HMGCS1, POLD1, CDCA8, PDCD2,
MED26, SEH1L, CDK9, MED20, HAUS4, DET1, CIAO1, DDX56, DDX27, LRR1, SARS1, CDK11A, WDR18, GNL2, DHX9, EIF3A, TRIAP1, CPSF4, CDK2, MTG1, MCM6, GRPEL1, ACTL6A, INTS2, NIPBL,
SLC7A6OS, MRPL34, ATP5F1B, HJURP, CENPE, PNKP, MRPL21, EIF2B1, COQ2, TSEN34, TAMM41, PSMD7, CABIN1, PRC1, HNRNPK, TRIR, ACSL3, WDR77, TEDC1, HSPA9, RPAP2, RPL7A, TEFM, RAD21, TRAPPC3,
PWP2, PAXIP1, MRPL38, XRN1, KCTD10, SMC3, CDC27, RPL31, VMA22, SNRNP40, NPIPA5, KARS1, RPL27, AIRIM, HSPA5, EMC1, SDAD1, PCBP2, DDX10, WDR7, ZMAT5, DDX24, CCNH, UTP3, CUL2,
INTS9, BUB3, FDX2, NUP35, UTP25, COPS6, RPP21, TAF1C, ACTR2, SRSF11, PTMA, DHPS, YY1, SNF8, PTPA, KAT8, NARS2, UTP4, PUF60, FDXR, TRIM37, WDR59, VPS13D, SNRNP35, YKT6,
ELP1, ORC1, DNAJA3, SMC4, DAD1, PMPCB, PSMA7, DROSHA, NOB1, RPS14, TIMM23, KIF11, SACM1L, RPS23, RPUSD4, TOP2A, RRM1, INTS15, NUP62, NUS1, PCDHGA4, ACTB, FXN, SPOUT1, GPS1,
GEMIN4, PPRC1, CSNK1A1, MRPS6, POP5, NOL12, RRAGA, GRWD1, GINS3, TAF8, PSMC2, NUDT21, PPIL1, ATP5MF-PTCD1, EEF2, SUPT6H, TONSL, ATP5PO, SUPT16H, SLC25A26, RPL18A, WDR1, GET3, SS18L2, CDIN1,
NPAT, UROD, PSMC3, SHQ1, BYSL, UBA52, EIF2B3, PCBP1, RPLP1, KDM8, INTS6, RPS8, POLR2A, PRPF31, DCPS, UTP18, WDR4, VHL, IPO9, TBCC, ATP6V0B, MRPL10, RPP14, UTP15, MRPS23,
MRPS11, ARPC4, GFM1, ELL, SON, FURIN, LSM4, ATP6V0D1, NUF2, OIP5, CIAO3, SSB, POLR2B, XRCC5, NSMCE2, GPN2, TFRC, LTO1, CDC123, COPS3, UBA3, TARDBP, COG4, ISCA2, LIN37,
TAF5L, MIOS, MED9, RIF1, DDB1, HDAC3, SNW1, POLR2F, SLC25A3, XPO5, WARS2, ACTR3, CTNNBL1, NAA50, ZCCHC9, RTEL1, PIK3R2, SASS6, WASF2, DDX59, SMARCA5, MRPL23, EBNA1BP2, GTF2H3, SNRPD3,
RRP1, WDR75, MCM4, SENP6, PISD, TBCA, KDSR, PPP1R8, SF3A3, BORA, TARS2, RRP36, FPGS, TUBA1B, AAMP, MRPL42, TRAIP, DDX42, ATPAF2, POP7, COX6C, AURKB, EIF5, PSMG1, UTP20,
METTL16, MED7, DYNLRB1, RPS7, GTF3C3, TUBE1, CHMP7, NDUFS5, STX18, RPLP2, COQ4, DAP3, NUP153, MRPL4, PFDN2, LETM1, DNLZ, POTEG, TIMM29, SMARCB1, SRRM2, ACTR10, NOL11, DHX36, WDR73,
ELP2, SIN3A, MRPS18A, NDUFB10, TSG101, DDOST, CHMP3, MED6, RNGTT, PKM, MEPCE, LTV1, DHX38, DNAAF10, PYROXD1, TINF2, MED4, SPCS3, VPS72, ELOA3BP, MED11, UBR4, FTSJ3, GNL3, PPIL4,
ZSWIM8, RPL7L1, EXOSC9, RPL35A, DDX18, DIS3, VRK1, EIF5A, ETF1, BRD4, CDK1, RPL29, FARSB, RPS29, PMVK, UBE2N, YJU2B, RBM18, PPP2R1A, MRPS30, LAMTOR3, ALG1, CSTF3, SRSF6, DDX6,
ELP3, TWNK, CRKL, GTF2E2, TAF12, TTF1, NAPA, NDC1, KTI12, CHORDC1, IDH3A, RPTOR, NOP14, DYNC1H1, SRP19, RPS26, PFDN1, TOMM20, MRPL44, ORC6, CHERP, DDX47, RPF1, SNAPC5, CFAP20,
DBF4, RPN2, GCN1, MRPL54, CUL1, RPS25, WRAP53, SUPT4H1, MASTL, SNRNP27, BRF2, H4C15, DLX3, SOHLH2, PRPF6, WBP11, MED31, SFSWAP, TCOF1, ACTG1, NUTM2A, PRPF3, UNC119, BDP1, NAA15,
ATP6V1H, COG1, HSPA14, SETD1A, CTCF, NUMA1, GTF3C5, PSMA1, VMP1, CAD, HEMK2, SF3B6, ESPL1, NXF1, MRPS16, PNO1, SGF29, HYPK, RPL15, CCT6A, NELFA, KANSL1, HUS1, PTK2, SNAPC3,
COX15, TIMM50, AFG2B, PXN, EXOSC7, ELP5, DDX55, SEM1, HMGA1, FKBPL, NUDT16L1, TAF13, PSMB6, ATP2B1, HEATR3, HSPE1, MCM5, MFN2, NHLRC2, NSUN4, USP7, MRPS18C, RHOA, MRPL12, ANAPC11,
DYNC1I2, LIAS, NOC4L, RPL27A, ICE2, TTI2, TUBB4B, MRPL47, MRPS2, CENPH, TADA3, SAMD4B, RPL35, POLRMT, QARS1, SEC61G, RABGGTA, PPIL2, RPL5, COPS2, CINP, GINS2, KANSL2, MRPS25, NSA2,
CCNK, YEATS4, RARS2, MTRNR2L1, TSLIG1, COG2, PRPF40A, PPWD1, SP1, EIF3G, TUBGCP3, MED15, ADPRS, GABPA, BANF1, UQCRQ, NOL9, MRPS28, TOE1, CFL1, CDC5L, ICE1, NOC2L, NDC80, TAF11,
GTF3C6, POLR2J, EIF4A1, NGDN, NUP155, NUP43, ZNF217, CDT1, MPV17L2, COPB1, SP2, VPS29, MRPL20, TOMM40, CDK12, DDX39B, CREBBP, NCAPD3, ASNS, CPSF6, MED17, TTI1, TUBGCP6, ERAL1, DOLK,
ZNF574, SRRT, PTPN23, SF3B3, INTS1, TMEM258, WDR25, GPATCH4, TEN1, EXOSC6, MAP2K3, YEATS2, CCSER1, UPK1A, ANAPC10, NDUFAB1, TPT1, SNRPD2, TLN1, ARHGEF28, STIL, MRPL30, COX5A, SLC16A1, TIMM10,
ARPC3, RBM17, TTC27, NRDE2, MTG2, LPO, RNF4, USP39, ZNF84, AGPAT2, ARPC2, LIG4, THAP11, MED29, METTL3, CDS2, NDUFA13, YBX1, MRTO4, PTPN11, RPL14, RBBP5, DCTN3, RPAP3, NOP9,
TELO2, SNRPB, TAF5, RPAIN, RPS17, UBA5, POLG, FARS2, IPO7, MAD2L2, CEP152, COPG1, DPH5, RNASEK, PSMC6, E2F3, CDAN1, ILK, TMA7, NEDD1, SDHC, UBA2, NDUFAF1, HAUS8, SLC25A19,
COX17, CERS1, KRR1, HNRNPM, CENPN, CCT3, EP400, ZNF830, PWP1, SAP18, TBCD, TRIM6-TRIM34, SF3A2, LSM10, CENPC, ARCN1, TRMT6, USP1, TFAM, BCLAF1, CKAP5, DNAJC17, GEMIN2, TRMT61A, USP5,
SRFBP1, AHCYL1, H3-3B, EXOSC1, COA5, VEZT, WASHC2C, THOC1, RPL36AL, DPH3, LAMTOR2, RPN1, CNOT3, VPS33A, DUSP12, MZT1, EMC7, RRS1, RPL17, ERCC2, HAUS5, FEN1, HNRNPH1, ATAD3A, REV3L,
MRPS14, ALG11, RPS12, SRPRA, ATP13A1, SREK1, MED19, WDHD1, IL1B, ALG14, MAT2A, MRPS34, DCTN2, DYNLL1, ACACA, GSPT1, EIF5B, TADA1, SLC25A28, ATP6V1G1, SARS2, FSAF1, CDC25B, CCDC59, CARS1,
SNRNP200, ZZZ3, PRAMEF14, TEKT2, CFAP298, ATF4, DLD, PSMA2, PIGS, CDC73, NUDC, INTS3, POLR2H, WDR24, TEDC2, COG3, KAT7, ATP5PD, UBE2D3, DNAJB6, FAM117A, RPS15, DGCR8, MIS18A, NARS1,
ISCU, ORC5, NUBP1, DNM1L, KIF14, NDUFB9, CHD1, MRGBP, MED1, DPH1, GTF3A, EFTUD2, BSG, NOP53, PSMG3, SRP14, TSEN2, RBM8A, RRP7A, SPCS1, TRAPPC11, PHIP, DDX5, GRAP, ATL2,
DHX35, MDN1, POLE, EWSR1, PSMD2, EPX, STRAP, PRELID1, DPAGT1, CENPK, TAF10, HS6ST1, BAP1, EIF3H, RFC2, MRPL45, ATP6V1A, ELAC2, ABHD11, PTTG1, EIF4G1, MRPS10, ARMC5, BLM, PAM16,
ABCE1, DNTTIP2, MVK, MAGOH, DNAJC2, PDCL3, THG1L, NOL10, TAF6L, DARS2, COX4I1, UQCR10, NRBP1, SCO2, GLMN, PDPK1, H4C11, EXOC8, SIN3B, POLR3C, H2AZ1, RNF144B, PIGW, ATXN7L3, IDI1,
SRSF10, GARS1, PGLS, MRPL28, SEMA6B, DDX19B, RBM14-RBM4, NUDCD3, PPIH, PPP1R2, DENR, ANKLE2, USB1, TXN, GMFG, LINC03124, CSE1L, SNIP1, ZPR1, TRNT1, PPIE, ZNF721, RPS3, SLC39A7, SRCAP,
SNAPC4, SKA2, TMEM38A, H2AC12, MNAT1, COMMD3, H2AC20, MRPL9, PSTK, ZNG1E, PSMD6, DAXX, CLDN9, PPP1R15B, CCNC, CTU2, ZBTB35, POLR2J3, NUP88, TAF3, INTS10, ELOC, MRPS12, NUP160, ZFP36,
TFAP4, CWC25, SEC61B, PPP1R35, INCENP, MYLIP, SDE2, MAU2, TPR, MYBL2, AP2M1, DIDO1, SART1, MRPL13, ADAT3, KIRREL2, POLR1A, SREBF1, NCBP2, MTERF4, SYT15, LIN52, EEF1G, BRCA1, LGALS7B,
NOPCHAP1, CCT5, H3C14, SLC39A10, NFYB, TIPIN, PEDS1, TEX10, TMX2, DHODH, ESS2, GET4, MOCS3, UQCRFS1, MRPS35, SPRTN, PROCA1, FBXL18, SBDS, ELAVL1, EXOSC4, CSNK2B, MYBBP1A, RPL10A, SRRM1,
TFB2M, FIP1L1, STT3A, REX1BD, PLEKHG2, NDUFAF3, GGT1, MAPK14, LUC7L3, RICTOR, MCM3, SPAG5, RBM42, HOXB6, ANKRD52, ACOX1, GNB1, RTTN, EEF1B2, MTIF2, SKA3, NPY4R, POLR2G, REXO1, MED23,
SGCA, KATNB1, RMI1, CRLS1, POMP, SYNPO2L, NUP133, SSRP1, NXT1, EIF3J, TLCD1, SUMO2, THAP12, MRPS7, THAP7, AARS1, SRP72, CDC37, SAP130, PARS2, USP17L5, FOXRED1, KRTAP9-6, ASF1B, RNASEH2B,
PCDHA1, RPS9, YJU2, DHFR, NCAPH, EIF4G2, GPX4, THOC5, NR2C2AP, SCFD1, XPO1, ZNF665, TMEM167A, MTHFD1, PDE4DIP, UBE2C, MARCHF5, CALHM3, VCL, RPS3A, ARHGAP11A, SNRPA, VPS54, PCSK9, STRIP1,
LSM3, H2AC13, EME1, HAUS2, TRAPPC4, TBKBP1, TPRKB, PPP6C, USP22, SGO1, MTREX, RAB43, AMFR, GRB2, PNPO, BET1, EXOC4, FH, VARS2, NDUFS8, CA5A, PREB, SARNP, CEP85, PCYT1A,
TRIP13, CYB5B, STX4, DNAJB12, FASTKD5, ABCC6, EIF3F, UFM1, PYURF, PAK4, NUFIP1, NSUN2, ADSL, PPM1G, JUN, RSAD1, KANSL3, DDX52, CHMP1A, FERMT2, ZDHHC8, MRPL46, MNT, TANGO6, RTRAF,
NBAS, MRPS31, CHD4, CNPY2, ZNF705G, MRPL3, ATP5F1D, MGAT2, SF3B2, LRRC2, CCNL1, FDPS, RACGAP1, CLCNKA, CELF1, ATG9A, HID1, RPS19BP1, MRPL36, GEMIN7, EIF3K, TBX21, SF3A1, LRPPRC, RCL1,
NCKAP1, METTL17, TIMM13, KIF2A, COX7A2, PLA2G1B, POLR1D, MED18, PPA2, SAE1, RNF19A, WDR46, CLASRP, TUBGCP5, GGTLC2, YRDC, FOXM1, GTPBP8, POTEF, DAZAP1, PRPF39, RAC1, NFRKB, NDUFS3, QRICH1,
FLCN, KIN, INTS5, ZNF407, TRUB2, TMCO6, BCS1L, CYFIP1, DTL, NOLC1, SMARCA2, WEE1, KRTAP9-2, IMPDH2, PTDSS1, KMT2B, GOSR1, AHCTF1, NDUFA5, KRT28, PAPOLA, BRI3, AGAP9, CHAF1A, LRRC59,
EPRS1, IK, PGRMC2, RCC1L, PHF5A, STN1, PTCD3, KRTAP4-4, MTRR, HTRA2, UBE2L3, KRTAP5-11, MZF1, QRSL1, RPSA, RFK, RPL23A, GFM2, PCSK7, DHX16, AKIRIN2, GNAT1, TARS1, GTF2H2C, GEMIN6,
PRORP, GJB2, DCTN6, FAM86B2, CALHM2, MLX, SPTSSA, XRCC3, UNC45A, INTS4, EPN3, COA3, GATAD2A, DDX51, HMGCR, PPP4R2, UBE2R2, CALM3, SPOP, MRPL17, PARN, PPP1R13L, STX5, SAFB2, AATF,
CIT, SUPT7L, ACP7, DNAJC9, ATP1A1, SACK1H, TTK, ARF4, SMARCE1, NDUFS7, UBTF, TFDP1, MYCBPAP, GATB, NEMF, AMIGO3, PDLIM7, PSMC1, HNRNPD, STXBP3, PRDX1, INO80B, NDUFS2, VPS51, MIPEP,
ACSF2, ARID5B, PUSL1, MED22, RARS1, LIPT1, PNPT1, HMGB1, POC1B, EEFSEC, NHP2, CAP1, MTFMT, UFSP2, LRP3, PSMD11, CLP1, NUP107, SLC13A2, PHF13, NSMCE4A, ZFAND3, SDHAF2, DUS3L, OXCT2,
FMC1-LUC7L2, THOC6, MDC1, MPRIP, CYP4X1, AFG3L2, EIF1, MTRNR2L3, ATP5MGL, COL8A2, STPG3, RBFA, PIK3CB, CSK, CEP192, EIF1AD, NDUFV1, POLG2, CWC22, TRIM74, EFNA3, SDHD, VPS18, LIG1, RUMY1,
PGGT1B, HSPD1, POLE3, FBXO5, NAF1, ZNF335, IPO5, MTO1, KHSRP, PTP4A1, EIF3M, SMIM5, SUPT5H, MDM2, EARS2, PCM1, NDUFB8, PRPH2, SEC62, MRPS18B, RIOK2, DIRAS3, LMNB1, RBM22, MED27,
MRPL19, MIB2, AMD1, FGFR1, CPSF1, MRPL33, H3C3, TIMM22, UBB, SMN2, ZBTB10, TOP1MT, KPNA2, ZNHIT6, FOXD4L4, MATCAP1, METTL2B, TFPT, SEPSECS, NDE1, SEC24C, EXOSC3, DHRS13, GTF3C2, OTX2,
ARID1A, CYCS, NPIPB5, DDX54, GGA3, ZMAT2, RPP40, SLC5A10, CENPA, PUM1, AGO1, RHOF, SP3, SPTLC2, CACTIN, RTKN2, ANAPC15, TRAPPC5, SCRN2, TADA2B, SYNCRIP, TUBA1A, ADO, BLTP2, PARPBP,
PCDHA8, TIMELESS, DICER1, PPP1R7, URB2, PTAR1, STOML2, POP1, POC1A, PRSS21, KAT6A, USP36, HOXA11, TOP1, NDUFAF5, FBN3, WDR26, HORMAD2, C19orf53, LGALS9B, FKBP8, MAD1L1, TIMMDC1, DDX19A, CDK5RAP3,
GTF2F1, ELP4, METAP2, FOXC1, U2SURP, IPO11, TAX1BP3, SIVA1, BUB1, CTPS1, KLHDC3, TOR2A, ZCCHC7, PUM3, WARS1, TUBD1, NDUFAF7, EAPP, CHTF8, OSBP, PDCD2L, MRPL41, NPM1, MAPKAP1, TAF2,
OR4F16, DOLPP1, SRRD, HIKESHI, CLTC, ANKRD20A1, MRPL43, ECSIT, RNASE9, YPEL5, SH2B1, ATMIN, ADAMTSL4, HNRNPF, GLO1, MICOS10, PLCE1, TICAM2, TMED2, HASPIN, LIN54, MRE11, RAPGEF1, PDXK, TXNL4B,
RFC1, RRN3, WDR36, RASD1, EMC3, IGFBPL1, SDF2, KIF2C, PITRM1, ZGPAT, CCAR1, CDC6, KMT5B, BTAF1, THOC7, BANP, LITAF, GIPR, NUDT17, MRPL49, APRT, GBF1, PDE4C, COG5, LSM6,
ZNF541, TRMT10C, LENG1, CENATAC, UPF2, INO80E, ANKRD40, RRP12, CFAP410, CCDC169, CYBRD1, NASP, ZNF236, DPY30, INTS11, PALB2, DOCK7, METAP1, SHLD2, VTN, NOTCH2NLA, RAD50, FAM174C, METTL5, SYTL1,
SEBOX, GPR61, NDUFA2, ATP6V1E1, TRRAP, EIF3E, NDUFB4, FITM2, ITGAV, MCM10, UBIAD1, TAF7, TIMM44, DGCR6, UQCRB, PDCD5, XRCC2, VDAC2, NFKBIB, ZNF26, YME1L1, RTF2, CIP2A, YBEY, SUB1,
TAMALIN, RBP3, COX11, RBM28, AQR, NR1H2, FBXL19, IST1, KLF17, DNAJC8, NCAPD2, GADD45GIP1, EXOC3, MRPL27, DPH2, WDR89, BAZ2A, SSBP1, PLRG1, SDHB, HECTD1, NETO2, EMC4, PAK2, UBE2J2,
SUV39H2, AKIRIN1, MED16, CEP295, MARCHF6, EMSY, NUBPL, ZBTB7A, DCTN4, UTP6, CD320, SMARCD1, SRPRB, LSM5, CCNE1, GOLGA6L1, COX20, CAMSAP2, MYO15A, ZDHHC3, SKIC8, NEK2, ZNF507, SLC7A10, CNTN1,
SRP68, CCDC137, YIPF5, FUT8, CRNKL1, ABCD4, ALYREF, RHEB, HSD11B1L, SPRR2B, MARCHF3, HPS6, TAF1A, EGFR, M1AP, EMC2, CHCHD1, CIRBP, DNAJC11, TKT, TMEM97, ERBB4, TSFM, COQ5, JMJD8,
MAST2, REPS1, TCEA2, VPS26C, FCF1, MRPL52, PTK7, MYO1E, CYP26C1, C1D, MECR, DKK1, PABIR1, LAMTOR5, DSN1, VWA1, OLA1, KRT10, YWHAE, PRMT5, ATR, MRM3

Cells: PaTu 8988s (Cancer Cell Line)
Setup: Timecourse, 21 Days
Phenotype: cell proliferation
